Organism: Homo sapiens
Source: Harmonizome dataset Tahoe Therapeutics Tahoe 100M Perturbation Atlas
Set type: drug perturbation
Association: gene-drug perturbation associations by differential expression of gene following drug perturbation
Measurement: gene expression by RNA-seq

Increased expression (100):
GPC6, SOD2, AKR1B1, CSF1, PABPC1, CALR, PBX1, HNRNPA2B1, PLK2, G0S2, ALDH1A1, ANXA1, DDIT4, STOM, CRIM1, PTGR1, FTH1, B2M, DENND2B, PTPRJ, BIRC3, CCL2, ARRDC3, TNFAIP2, PAX8,
CANX, EPS8, ADAM9, ATP1B1, ITM2B, PPP1R15A, GCLM, NFIB, EEF2, CXCL2, RHEX, HSP90AB1, VCAM1, TOP2A, UBE2H, HNRNPA1, KYNU, TRAM1, PLPP3, LYN, GLS2, HIF1A, WAC, SPTBN1, ADM,
ZFP36L1, MBNL2, RPS2, SBF2, MYH9, HDGF, KMT2C, NR3C1, DAPK1, TXNRD1, IGFN1, CP, LRRFIP2, SDCBP, PCMTD1, YWHAG, PCBP2, HSP90B1, KTN1, NFE2L1, TPT1, MGST1, MYO10, RCN1, RPS8,
SQSTM1, ANKRD33B, AKR1C1, RPL12, SLMAP, UGCG, ADAM10, AKR1C2, PHC3, EEF1A1, GFPT1, APP, ARHGEF12, ATXN10, ELF3, PTPRK, RNASE1, FTL, GBP2, NAP1L4, TM9SF2, CXCL3, IFRD1, RPS12, ADAR

Decreased expression (100):
- CD44 (CD44 molecule (IN blood group))
- IGFBP3 (insulin like growth factor binding protein 3)
- CXCL8 (C-X-C motif chemokine ligand 8)
- FRMD4A (FERM domain containing 4A)
- TMSB10 (thymosin beta 10)
- VIM (vimentin)
- RAI14 (retinoic acid induced 14)
- TFPI (tissue factor pathway inhibitor)
- SERPINE1 (serpin family E member 1)
- VCL (vinculin)
- RTN4 (reticulon 4)
- DCBLD2 (discoidin, CUB and LCCL domain containing 2)
- NAV2 (neuron navigator 2)
- CDCP1 (CUB domain containing protein 1)
- KCNMA1 (potassium calcium-activated channel subfamily M alpha 1)
- SMAD3 (SMAD family member 3)
- PHLDA1 (pleckstrin homology like domain family A member 1)
- DOCK5 (dedicator of cytokinesis 5)
- ASPH (aspartate beta-hydroxylase)
- EFNA5 (ephrin A5)
- OSMR (oncostatin M receptor)
- GLIS3 (GLIS family zinc finger 3)
- NDRG1 (N-myc downstream regulated 1)
- MT2A (metallothionein 2A)
- BICD1 (BICD cargo adaptor 1)
- ITGA3 (integrin subunit alpha 3)
- RRBP1 (ribosome binding protein 1)
- TANC2 (tetratricopeptide repeat, ankyrin repeat and coiled-coil containing 2)
- LOXL2 (lysyl oxidase like 2)
- SLC5A3 (solute carrier family 5 member 3)
- ABTB3 (ankyrin repeat and BTB domain containing 3)
- RRM2 (ribonucleotide reductase regulatory subunit M2)
- RABGEF1 (RAB guanine nucleotide exchange factor 1)
- GAPDH (glyceraldehyde-3-phosphate dehydrogenase)
- SHB (SH2 domain containing adaptor protein B)
- UACA (uveal autoantigen with coiled-coil domains and ankyrin repeats)
- PALM2AKAP2 (PALM2 and AKAP2 fusion)
- FAM107B (family with sequence similarity 107 member B)
- DIAPH3 (diaphanous related formin 3)
- CD82 (CD82 molecule)
- TGFA (transforming growth factor alpha)
- CCND1 (cyclin D1)
- SIPA1L3 (signal induced proliferation associated 1 like 3)
- ERRFI1 (ERBB receptor feedback inhibitor 1)
- COTL1 (coactosin like F-actin binding protein 1)
- MYO1E (myosin IE)
- MRPS6 (mitochondrial ribosomal protein S6)
- DGKI (diacylglycerol kinase iota)
- TGM2 (transglutaminase 2)
- ARL4C (ARF like GTPase 4C)
- KIRREL3 (kirre like nephrin family adhesion molecule 3)
- ARPC2 (actin related protein 2/3 complex subunit 2)
- EGR1 (early growth response 1)
- ZC3HAV1 (zinc finger CCCH-type containing, antiviral 1)
- ALCAM (activated leukocyte cell adhesion molecule)
- HLA-B (major histocompatibility complex, class I, B)
- EPAS1 (endothelial PAS domain protein 1)
- LOC102724023 (glutamine amidotransferase class 1 domain containing 3B)
- TPM1 (tropomyosin 1)
- CALU (calumenin)
- PKM (pyruvate kinase M1/2)
- LOC112694756 (uncharaterized LOC112694756)
- SLC7A11 (solute carrier family 7 member 11)
- TRIO (trio Rho guanine nucleotide exchange factor)
- MAP1B (microtubule associated protein 1B)
- PSD3 (pleckstrin and Sec7 domain containing 3)
- RND3 (Rho family GTPase 3)
- PTPN12 (protein tyrosine phosphatase non-receptor type 12)
- CTSD (cathepsin D)
- STK17A (serine/threonine kinase 17a)
- GARS1 (glycyl-tRNA synthetase 1)
- HPCAL1 (hippocalcin like 1)
- SRRM2 (serine/arginine repetitive matrix 2)
- ECE1 (endothelin converting enzyme 1)
- RICTOR (RPTOR independent companion of MTOR complex 2)
- MAP4K4 (mitogen-activated protein kinase kinase kinase kinase 4)
- RPS24 (ribosomal protein S24)
- KLF7 (KLF transcription factor 7)
- MYADM (myeloid associated differentiation marker)
- TMEM165 (transmembrane protein 165)
- ABL2 (ABL proto-oncogene 2, non-receptor tyrosine kinase)
- SP100 (SP100 nuclear body protein)
- SPARC (secreted protein acidic and cysteine rich)
- ZSWIM6 (zinc finger SWIM-type containing 6)
- CLMP (CXADR like cell adhesion molecule)
- CBX3 (chromobox 3)
- ARF1 (ARF GTPase 1)
- HM13 (histocompatibility minor 13)
- IQGAP1 (IQ motif containing GTPase activating protein 1)
- FLNB (filamin B)
- CCT4 (chaperonin containing TCP1 subunit 4)
- EGFR (epidermal growth factor receptor)
- YWHAZ (tyrosine 3-monooxygenase/tryptophan 5-monooxygenase activation protein zeta)
- NPC1 (NPC intracellular cholesterol transporter 1)
- MSR1 (macrophage scavenger receptor 1)
- EHBP1 (EH domain binding protein 1)
- BLZF1 (basic leucine zipper nuclear factor 1)
- PRKCA (protein kinase C alpha)
- P4HA2 (prolyl 4-hydroxylase subunit alpha 2)
- SLC35F3 (solute carrier family 35 member F3)

Gene list: Trametinib (DMSO_A498
Trametinib (DMSO perturbation in A498 cell line (Tahoe Therapeutics)
